Organism: Homo sapiens
Source: Enrichr library LINCS L1000 Chem Pert Consensus Sigs
Set type: genes differentially expressed after treatment with a drug or compound
Resource: https://maayanlab.cloud/sigcom-lincs/#/Download

Up-regulated or higher (245):
ZBTB18, KRT14, TACC2, RARRES1, EPS8, CLU, NTRK2, STK24, EIF1AX, NES, PBK, CRYBG3, IDO1, EFNB2, THAP11, RELB, PRPS2, PSMD4, KLF5, STUB1, UQCRC1, DYNC1LI2, SLC12A2, NUCB1, PDGFC,
PRKAR2B, DHRS11, NECTIN3, ROBO1, SSBP2, ATP7A, ALDH1A1, CX3CL1, KANK1, EHBP1L1, GSTP1, AMACR, SMAD1, CD72, SCML1, KRT17, BTG3, UCHL3, KRT23, TARP, CNOT3, HLA-DQA1, GPATCH2, KRT5, RNF167,
RAB14, MCM5, FGL2, PDLIM4, GABRP, SLC38A1, PACSIN2, ABCB1, LSP1, SH3TC1, ALDH3B2, NR3C1, SOAT1, ZNF148, ALB, TFEC, ADGRL2, IFRD2, VTCN1, RUBCNL, CCL19, CHPT1, DEFB1, SLC5A6, GTSE1,
RERE, HMG20B, NSFL1C, FPGT, RTN4, BAZ2A, RIMS3, CNOT7, ERC1, TGFBI, PPP2R5E, TNFRSF11B, PLD3, SH3GLB2, SULT1C2, RAPGEF2, GNB2, LAP3, E2F2, LIMS1, AKR1C3, PRR15L, JMJD6, CDK17, ADK,
SDC2, SFRP1, CLEC10A, TXNIP, CA2, MALT1, BRD4, PLVAP, PTHLH, IL7R, GAL, TBL1X, ACSL4, TAGLN2, PLK2, SOX9, HSPH1, ENPP2, CHI3L1, VEGFC, ALDH2, TCF4, EIF5B, FASN, DUSP2,
ELF5, XPNPEP1, TRIP6, NAPA, FABP5, TYMP, LRIG1, UGT2A3, PIP, PNPLA6, SLC34A2, SHC1, FCER1A, NEK3, IL1R1, LDOC1, C1QA, RASA1, LGALS2, TMEM259, CASK, SMTN, LEPROT, GNA11, ADD3,
BCL7C, APLP2, TMT1A, A2M, NCK1, CPM, AZGP1, ZBTB38, SNRPA, ITPR1, SYBU, CXCL9, CXADR, PHACTR2, TSPAN5, HELLS, UBE2M, PRPF31, CAMK1, GEM, CLIC5, NNT, RTN1, CDS1, KLF10,
USP12, FZD6, PRMT1, CXCL13, COL6A3, CLGN, C3, MAP4K3, PBX3, ACSL3, PDE8B, CD74, ODAM, MAGEA4, TM4SF1, CA12, TRPS1, TNFRSF9, BTK, GJA1, CLIC2, ARPC1A, PDHX, SNTB2, COL4A5,
DEPP1, LMNA, CXCL14, BSG, MINPP1, MBOAT7, SIRT3, ICAM1, RBPMS, SERPINA1, HSPA4L, PEG10, NR2F2, GLS, BMP2, ITPRID2, NFKB2, EML4, TSC22D1, TUBB4B, CDC37, ISOC1, FKBP5, SPTSSA, ARHGEF12,
PAK1, AREG, PRPF4, PEX11A, SLC7A1, USP6NL, ZMYND8, PLOD2, EXOC5, KRAS, IL20RA, TANK, SLC26A3, ACOX3, FLG, PDCD4, SERPINB7, PRKCZ, SLIT2, P2RY14

Down-regulated or lower (246):
AASDHPPT, ABCB6, ABCC10, ABCC3, ACKR3, ACOT13, ACTA2, ADA, AEBP1, AGR2, AKR1B10, ALDH1A3, ANGPT1, ANXA1, ANXA10, ANXA6, AOPEP, APBA2, ASCL1, ASPN, BCAS1, BEX1, BHLHE41, BPHL, BPI,
BTN2A1, C1QTNF1, CALCA, CAMP, CANT1, CARHSP1, CCDC90B, CD14, CD163, CD300A, CD99, CDC25B, CDH2, CEACAM5, CEACAM6, CES3, CFD, CLC, CLDN7, CLEC2B, CNIH4, COL10A1, COL11A1, COMMD3, COMP,
COX5A, COX7B, CRISPLD2, CRK, CSGALNACT2, CTSK, CXCL1, CXCL8, CYP26B1, CYP2A6, DAPK1, DCHS1, DCN, DDIT3, DDIT4, DEFA4, DFFB, DKK3, DMBT1, DOK5, DPH5, EIF5, EMP1, ERP44, EVI2A,
F13A1, FCGBP, FCN1, FEZ1, FGFR1, FNBP1, FRZB, FXYD6, GAS1, GCNT3, GPSM3, HABP2, HACD1, HBB, HIP1, HMGN1, HNRNPL, HOXB7, HTATIP2, IER2, IFI27, IFI6, IGFBP2, IGFBP5, INAVA,
ISG15, ITGAE, ITM2A, JAKMIP2, JPT1, KDSR, KIF1A, KLHDC2, KRCC1, KRT19, L1CAM, LCN2, LDB3, LIMCH1, LMCD1, LMO3, LPCAT1, LPXN, LRRC37A3, LRRN3, LUM, LXN, MAPK6, MARCKS, MARCKSL1,
MGAM, MGST3, MMP11, MMP7, MMP8, MMP9, MNT, MPDZ, MPO, MRPS33, MUC4, MXRA5, NINL, NNMT, NPEPL1, NR2F6, NRCAM, NUAK1, OLFM4, OPHN1, PCSK1, PCSK1N, PCTP, PDCD6, PDGFRA,
PDIA3, PDZRN3, PEG3, PFDN4, PGAM1, PGLYRP1, PGRMC1, PHLDA1, PIGP, PKM, PLN, PNMA2, PNMA8A, PODXL, PROM1, PRPSAP2, PRSS21, PRUNE2, PTGIS, QPCT, QPRT, QSOX1, RAMP1, RARRES2, RASGRP1,
RBBP4, RBM34, RETN, RGS10, RHOBTB3, RIPK4, RNASE2, RNASE3, RTN2, RUNX1, S100A10, S100A12, S100A8, S100A9, S100P, SCD5, SCRG1, SERPINB1, SERPINB4, SERPINB5, SLC16A5, SLC22A1, SLC35E2B, SLC67A1, SLC7A5,
SNAI2, SNAP25, SNX10, SORD, SPARC, SSPN, STAR, STON1, STX3, SYNRG, TAGLN, TCN1, TDG, TENT4A, TFAP2C, THBS2, TIMM8B, TIMP2, TMEM41B, TNFAIP6, TNNC2, TOR1A, TOR1B, TPM4, TRAPPC3,
TREM1, TRIM16, TSPAN1, TSPAN13, TUBB2A, TUBB2B, TXN, TYROBP, UBE2A, UBE2E1, UPP1, VCAN, VEZF1, VPS28, YME1L1, ZDHHC11, ZFPM2, ZNF24, ZNF423, ZNF586, ZW10

Set: Cinchocaine
